Gene set: Doxorubicin (hydrochloride)_NCI-H1792
Species: Homo sapiens
Database: Harmonizome dataset Tahoe Therapeutics Tahoe 100M Perturbation Atlas
Description: Doxorubicin (hydrochloride) perturbation in NCI-H1792 cell line (Tahoe Therapeutics)
Set type: drug perturbation
Association: gene-drug perturbation associations by differential expression of gene following drug perturbation
Measurement: gene expression by RNA-seq

Increased expression (100):
- SDK1 (sidekick cell adhesion molecule 1)
- PCBP2 (poly(rC) binding protein 2)
- ITPR1 (inositol 1,4,5-trisphosphate receptor type 1)
- FN1 (fibronectin 1)
- EEF2 (eukaryotic translation elongation factor 2)
- HMGA2 (high mobility group AT-hook 2)
- GRB10 (growth factor receptor bound protein 10)
- CACNA2D3 (calcium voltage-gated channel auxiliary subunit alpha2delta 3)
- SOD2 (superoxide dismutase 2)
- SLC5A3 (solute carrier family 5 member 3)
- KCNMA1 (potassium calcium-activated channel subfamily M alpha 1)
- TBC1D5 (TBC1 domain family member 5)
- IMMP2L (inner mitochondrial membrane peptidase subunit 2)
- DYNC1H1 (dynein cytoplasmic 1 heavy chain 1)
- MYC (MYC proto-oncogene, bHLH transcription factor)
- SMAD3 (SMAD family member 3)
- LRMDA (leucine rich melanocyte differentiation associated)
- RERE (arginine-glutamic acid dipeptide repeats)
- CAMK1D (calcium/calmodulin dependent protein kinase ID)
- PARP14 (poly(ADP-ribose) polymerase family member 14)
- ABTB2 (ankyrin repeat and BTB domain containing 2)
- ETV6 (ETS variant transcription factor 6)
- SLC6A6 (solute carrier family 6 member 6)
- MRPS6 (mitochondrial ribosomal protein S6)
- RNF213 (ring finger protein 213)
- PRKCE (protein kinase C epsilon)
- GLS2 (glutaminase 2)
- EXOC4 (exocyst complex component 4)
- NHSL1 (NHS like 1)
- PRKCA (protein kinase C alpha)
- HDAC4 (histone deacetylase 4)
- NHS (NHS actin remodeling regulator)
- THSD4 (thrombospondin type 1 domain containing 4)
- RUNX1 (RUNX family transcription factor 1)
- FLNA (filamin A)
- EGFR (epidermal growth factor receptor)
- EIF4H (eukaryotic translation initiation factor 4H)
- UBR4 (ubiquitin protein ligase E3 component n-recognin 4)
- MEIS2 (Meis homeobox 2)
- ANKRD11 (ankyrin repeat domain 11)
- MAD1L1 (mitotic arrest deficient 1 like 1)
- PRELID2 (PRELI domain containing 2)
- PFKP (phosphofructokinase, platelet)
- OS9 (OS9 endoplasmic reticulum lectin)
- AHNAK (AHNAK nucleoprotein)
- POLR2A (RNA polymerase II subunit A)
- YWHAG (tyrosine 3-monooxygenase/tryptophan 5-monooxygenase activation protein gamma)
- DENND4A (DENN domain containing 4A)
- HERC4 (HECT and RLD domain containing E3 ubiquitin protein ligase 4)
- NEDD4L (NEDD4 like E3 ubiquitin protein ligase)
- PTPRK (protein tyrosine phosphatase receptor type K)
- NAV2 (neuron navigator 2)
- MYOF (myoferlin)
- NFE2L1 (NFE2 like bZIP transcription factor 1)
- ZNF638 (zinc finger protein 638)
- MECOM (MDS1 and EVI1 complex locus)
- AGAP1 (ArfGAP with GTPase domain, ankyrin repeat and PH domain 1)
- SMC4 (structural maintenance of chromosomes 4)
- GPRC5A (G protein-coupled receptor class C group 5 member A)
- ARHGAP32 (Rho GTPase activating protein 32)
- ABCA1 (ATP binding cassette subfamily A member 1)
- SHB (SH2 domain containing adaptor protein B)
- CSGALNACT1 (chondroitin sulfate N-acetylgalactosaminyltransferase 1)
- ZNF407 (zinc finger protein 407)
- FAM107B (family with sequence similarity 107 member B)
- MYH9 (myosin heavy chain 9)
- CEP250 (centrosomal protein 250)
- ADAM12 (ADAM metallopeptidase domain 12)
- CENPF (centromere protein F)
- CNOT1 (CCR4-NOT transcription complex subunit 1)
- TEAD1 (TEA domain transcription factor 1)
- DENND1A (DENN domain containing 1A)
- EXOC6B (exocyst complex component 6B)
- APOLD1 (apolipoprotein L domain containing 1)
- CEP128 (centrosomal protein 128)
- LOXL2 (lysyl oxidase like 2)
- BCAS3 (BCAS3 microtubule associated cell migration factor)
- OXR1 (oxidation resistance 1)
- TNFAIP8 (TNF alpha induced protein 8)
- SND1 (staphylococcal nuclease and tudor domain containing 1)
- RPSA (ribosomal protein SA)
- TENT4A (terminal nucleotidyltransferase 4A)
- TMTC1 (transmembrane O-mannosyltransferase targeting cadherins 1)
- AAK1 (AP2 associated kinase 1)
- MON2 (MON2 regulator of endosome-to-Golgi trafficking)
- SPIDR (scaffold protein involved in DNA repair)
- EPS8 (EGFR pathway substrate 8, signaling adaptor)
- DNER (delta/notch like EGF repeat containing)
- EPB41L2 (erythrocyte membrane protein band 4.1 like 2)
- POU2F1 (POU class 2 homeobox 1)
- TXNRD1 (thioredoxin reductase 1)
- EIF3B (eukaryotic translation initiation factor 3 subunit B)
- ZEB1 (zinc finger E-box binding homeobox 1)
- LIMCH1 (LIM and calponin homology domains 1)
- RUNX2 (RUNX family transcription factor 2)
- ASPM (assembly factor for spindle microtubules)
- GPATCH2L (G-patch domain containing 2 like)
- HLA-E (major histocompatibility complex, class I, E)
- PFKFB3 (6-phosphofructo-2-kinase/fructose-2,6-biphosphatase 3)
- R3HDM2 (R3H domain containing 2)

Decreased expression (100):
GAPDH AKAP12 MT2A NAMPT FTL TMSB10 VIM ITGA2 ELL2 RPS6 RPLP1 GOLGA4 NDRG1 RPS19 PTMA EIF1 RPL35A RPS12 RPS2 RBMS3 PDE4D RPS8 PITPNC1 RPL36 BASP1
RPS21 RPL37A CD44 TFPI RBM39 RPL34 RPLP2 RPL17-C18orf32 CXCL8 B2M RAB1A RPL32 RPL11 RPS3 RPS29 RPL31 RPL12 GPC6 IER3 TPT1 HIF1A RPS13 YBX3 STC1 LRRFIP1
NR3C1 COXFA4L3 KTN1 CDCP1 JMJD1C ARHGAP5 RPL9 RPL37 RPL19 RAB27B RIOK3 USP34 RPL23 LOX PRRC2C S100A10 PDGFA RPL38 ERO1A CD55 RPL5 RICTOR TM4SF1 RNF24 S100A6
ENO1 HSP90B1 ANGPTL4 LMAN1 S100A9 MARCKS RPS27 RPS24 GLCCI1 RPL18 MAGI2 ESYT2 RPLP0 PNRC1 RPS17 RPL7 RPS16 RPS23 PTPN12 SIPA1L1 RPS5 RPL28 GFPT2 NPM1 RPL26
